# CPC006 TYKNU 6H-mw-a1-12-10.0

Organism: Homo sapiens
Source: Enrichr library LINCS L1000 Chem Pert
Set type: genes differentially expressed after treatment with a drug or compound
Resource: https://clue.io/

Up-regulated or higher (94):
- GMNN (geminin DNA replication inhibitor)
- FOXC2 (forkhead box C2)
- CCL25 (C-C motif chemokine ligand 25)
- ZNF586 (zinc finger protein 586)
- DNAJC24 (DnaJ heat shock protein family (Hsp40) member C24)
- CACNA1I (calcium voltage-gated channel subunit alpha1 I)
- IGFBP1 (insulin like growth factor binding protein 1)
- ARID1A (AT-rich interaction domain 1A)
- SYK (spleen associated tyrosine kinase)
- IGHM (immunoglobulin heavy constant mu)
- GTF2E2 (general transcription factor IIE subunit 2)
- HTR5A (5-hydroxytryptamine receptor 5A)
- CEP68 (centrosomal protein 68)
- AP1M2 (adaptor related protein complex 1 subunit mu 2)
- ADRA2A (adrenoceptor alpha 2A)
- MIA2 (MIA SH3 domain ER export factor 2)
- PTK2B (protein tyrosine kinase 2 beta)
- UTP14A (UTP14A small subunit processome component)
- CYP2A7P1 (cytochrome P450 family 2 subfamily A member 7 pseudogene 1)
- REG1CP (regenerating family member 1 gamma, pseudogene)
- NSUN6 (NOP2/Sun RNA methyltransferase 6)
- SMC1A (structural maintenance of chromosomes 1A)
- CCDC59 (coiled-coil domain containing 59)
- HMG20B (high mobility group 20B)
- NR0B1 (nuclear receptor subfamily 0 group B member 1)
- RITA1 (RBPJ interacting and tubulin associated 1)
- CLU (clusterin)
- DUT (deoxyuridine triphosphatase)
- NREP (neuronal regeneration related protein)
- PRCP (prolylcarboxypeptidase)
- ENSA (endosulfine alpha)
- HSP90B1 (heat shock protein 90 beta family member 1)
- ATAD2 (ATPase family AAA domain containing 2)
- MPC2 (mitochondrial pyruvate carrier 2)
- EVL (Enah/Vasp-like)
- EN1 (engrailed homeobox 1)
- BRAP (BRCA1 associated protein)
- CHD8 (chromodomain helicase DNA binding protein 8)
- ATP5MJ (ATP synthase membrane subunit j)
- DICER1 (dicer 1, ribonuclease III)
- CHD7 (chromodomain helicase DNA binding protein 7)
- CYP2W1 (cytochrome P450 family 2 subfamily W member 1)
- ATP6V0C (ATPase H+ transporting V0 subunit c)
- AURKA (aurora kinase A)
- ATP6V0A1 (ATPase H+ transporting V0 subunit a1)
- ELOVL2 (ELOVL fatty acid elongase 2)
- COLGALT2 (collagen beta(1-O)galactosyltransferase 2)
- JUN (Jun proto-oncogene, AP-1 transcription factor subunit)
- CILP (cartilage intermediate layer protein)
- HNRNPA3 (heterogeneous nuclear ribonucleoprotein A3)
- ITCH (itchy E3 ubiquitin protein ligase)
- VARS1 (valyl-tRNA synthetase 1)
- MELK (maternal embryonic leucine zipper kinase)
- ITGB4 (integrin subunit beta 4)
- C11orf71 (chromosome 11 open reading frame 71)
- KIF5C (kinesin family member 5C)
- GAPDH (glyceraldehyde-3-phosphate dehydrogenase)
- PWP1 (PWP1 homolog, endonuclein)
- MMP1 (matrix metallopeptidase 1)
- HSPH1 (heat shock protein family H (Hsp110) member 1)
- NR0B2 (nuclear receptor subfamily 0 group B member 2)
- PHGDH (phosphoglycerate dehydrogenase)
- CRKL (CRK like proto-oncogene, adaptor protein)
- KRT31 (keratin 31)
- CD44 (CD44 molecule (IN blood group))
- DR1 (down-regulator of transcription 1)
- ARID5B (AT-rich interaction domain 5B)
- RHOV (ras homolog family member V)
- APOE (apolipoprotein E)
- NPTN (neuroplastin)
- C5 (complement C5)
- ALDH3A2 (aldehyde dehydrogenase 3 family member A2)
- ABCF2 (ATP binding cassette subfamily F member 2)
- CALU (calumenin)
- LGALS3BP (galectin 3 binding protein)
- APMAP (adipocyte plasma membrane associated protein)
- CDC14B (cell division cycle 14B)
- ANAPC5 (anaphase promoting complex subunit 5)
- ARHGAP33 (Rho GTPase activating protein 33)
- MLLT11 (MLLT11 transcription factor 7 cofactor)
- ATP2B3 (ATPase plasma membrane Ca2+ transporting 3)
- BTD (biotinidase)
- RFC2 (replication factor C subunit 2)
- ACTN1 (actinin alpha 1)
- HCG4B (HLA complex group 4B)
- FAM120A (family with sequence similarity 120 member A)
- PLCE1 (phospholipase C epsilon 1)
- ATXN2L (ataxin 2 like)
- UBE3B (ubiquitin protein ligase E3B)
- BSPRY (B-box and SPRY domain containing)
- ACO2 (aconitase 2)
- ADRB3 (adrenoceptor beta 3)
- ARHGAP35 (Rho GTPase activating protein 35)
- NOX4 (NADPH oxidase 4)

Down-regulated or lower (58):
- OGT (O-linked N-acetylglucosamine (GlcNAc) transferase)
- CYP2A7 (cytochrome P450 family 2 subfamily A member 7)
- ATP2B1 (ATPase plasma membrane Ca2+ transporting 1)
- WDR83OS (WD repeat domain 83 opposite strand)
- NABP2 (nucleic acid binding protein 2)
- FEZ2 (fasciculation and elongation protein zeta 2)
- IL6ST (interleukin 6 cytokine family signal transducer)
- P2RY2 (purinergic receptor P2Y2)
- PPP2R5D (protein phosphatase 2 regulatory subunit B'delta)
- ADAMTS2 (ADAM metallopeptidase with thrombospondin type 1 motif 2)
- ASB4 (ankyrin repeat and SOCS box containing 4)
- ACO2 (aconitase 2)
- EIF2B3 (eukaryotic translation initiation factor 2B subunit gamma)
- CDK1 (cyclin dependent kinase 1)
- DHRS2 (dehydrogenase/reductase 2)
- B4GALT3 (beta-1,4-galactosyltransferase 3)
- STX1A (syntaxin 1A)
- LHCGR (luteinizing hormone/choriogonadotropin receptor)
- KAZN (kazrin, periplakin interacting protein)
- DNAH3 (dynein axonemal heavy chain 3)
- CFLAR (CASP8 and FADD like apoptosis regulator)
- ATP6V0E1 (ATPase H+ transporting V0 subunit e1)
- ARMH3 (armadillo like helical domain containing 3)
- CAPG (capping actin protein, gelsolin like)
- EPRS1 (glutamyl-prolyl-tRNA synthetase 1)
- ATG12 (autophagy related 12)
- WNT7A (Wnt family member 7A)
- DKC1 (dyskerin pseudouridine synthase 1)
- ENOPH1 (enolase-phosphatase 1)
- CREB1 (cAMP responsive element binding protein 1)
- ENDOU (endonuclease, poly(U) specific)
- ITCH (itchy E3 ubiquitin protein ligase)
- DPF2 (double PHD fingers 2)
- CTR9 (CTR9 component of Paf1/RNA polymerase II complex)
- CD7 (CD7 molecule)
- CRB1 (crumbs cell polarity complex component 1)
- AP2B1 (adaptor related protein complex 2 subunit beta 1)
- DUSP7 (dual specificity phosphatase 7)
- INO80B (INO80 complex subunit B)
- ADM (adrenomedullin)
- CYP2A6 (cytochrome P450 family 2 subfamily A member 6)
- CDC14A (cell division cycle 14A)
- FZD7 (frizzled class receptor 7)
- CD8B (CD8 subunit beta)
- MDN1 (midasin AAA ATPase 1)
- IGSF3 (immunoglobulin superfamily member 3)
- HEMK1 (HemK methyltransferase 1, mitochondrial release factors N(5)-glutamine)
- WSB2 (WD repeat and SOCS box containing 2)
- KCND3 (potassium voltage-gated channel subfamily D member 3)
- CASKIN2 (CASK interacting protein 2)
- B4GALT1 (beta-1,4-galactosyltransferase 1)
- TCF7 (transcription factor 7)
- TCF21 (transcription factor 21)
- PYGL (glycogen phosphorylase L)
- HTR3A (5-hydroxytryptamine receptor 3A)
- BNC2 (basonuclin zinc finger protein 2)
- PMS2P5 (PMS1 homolog 2, mismatch repair system component pseudogene 5)
- TAPBPL (TAP binding protein like)
